Organism: Homo sapiens
Source: Harmonizome dataset Carcinogenome Chemical Perturbation Carcinogenicity Signatures
Set type: small molecule perturbation
Association: gene-small molecule perturbation associations by differential expression of gene following small molecule perturbation
Measurement: gene expression by L1000 assay

Increased expression (42):
MAPKAPK5 DYRK3 KDM5D CCP110 CCDC92 MPC2 RAB21 KDM5A ZNF589 DDX3Y EIF1AY LAP3 WIF1 USP9Y CERK DRAM1 SYNE2 CGRRF1 MYL9 H2BC9 CCNF ADRB2 SNAP29 TBC1D31 PEX11A
CCNH CRKL TAF5 PRR7 NUCB2 DPP4 PEX5 HLA-DRA CHN1 SLC27A3 ATXN2 CADM1 CCDC25 PRPSAP1 SNRPD3 HIRA PI4KA

Decreased expression (28):
- HMG20B (high mobility group 20B)
- TES (testin LIM domain protein)
- MSN (moesin)
- TLE1 (TLE family member 1, transcriptional corepressor)
- LIMS2 (LIM zinc finger domain containing 2)
- SMC1A (structural maintenance of chromosomes 1A)
- COTL1 (coactosin like F-actin binding protein 1)
- DCTD (dCMP deaminase)
- VPS4A (vacuolar protein sorting 4 homolog A)
- YIF1A (Yip1 interacting factor homolog A, membrane trafficking protein)
- PUDP (pseudouridine 5'-phosphatase)
- DNTTIP2 (deoxynucleotidyltransferase terminal interacting protein 2)
- ALX1 (ALX homeobox 1)
- GTF2E2 (general transcription factor IIE subunit 2)
- GRWD1 (glutamate rich WD repeat containing 1)
- PSRC1 (proline and serine rich coiled-coil 1)
- PTTG1IP (PTTG1 interacting protein)
- KDM5C (lysine demethylase 5C)
- ARFGAP1 (ARF GTPase activating protein 1)
- TOP2B (DNA topoisomerase II beta)
- TIMM13 (translocase of inner mitochondrial membrane 13)
- SERPINB6 (serpin family B member 6)
- WASF2 (WASP family member 2)
- PSMC4 (proteasome 26S subunit, ATPase 4)
- CIAPIN1 (cytokine induced apoptosis inhibitor 1)
- URGCP (upregulator of cell proliferation)
- LOC124905557 (eukaryotic translation initiation factor 1A, X-chromosomal)
- MIA (MIA SH3 domain containing)

Gene set: CRCGN017_MCF10A.TP53.M_24H:P10
o-anisidine.hcl 100.48 um perturbation at 24 h in MCF10A.TP53.M (Carcinogenome)
